Set: profenamine-5296
Species: Homo sapiens
Database: Harmonizome dataset CMAP Signatures of Differentially Expressed Genes for Small Molecules
Set type: small molecule perturbation
Association: gene-small molecule associations by differential expression of gene following small molecule perturbation
Measurement: gene expression by microarray

Increased expression (98):
ABCA12, ABCA2, ABCD1, ADGRE5, AFG2B, ALOX15, ASPHD1, ATF3, ATP6V0A1, ATP9A, BTG1, CCNG2, CD22, CDC25C, CDKN2AIP, CEP63, CHAC1, CLCF1, CYP2B7P, DDIT4, DHRS2, DNAJB9, DOC2A, DOCK1, E2F4,
EEIG1, EGR1, EPHA1, EPOR, ERN2, FKBP10, GADD45A, GADD45B, GGA2, GPC4, GRIK5, H2BC4, HDAC11, HERC5, HOXC10, IFIT1, ING1, ING4, INHBE, IQCK, JRK, KLHL24, LARP6, LOC399491, LSM4,
LSS, MAFF, MMP19, MPPE1, NALF1, NDUFB8, NEK1, NFIL3, OASL, OSGIN1, P2RX4, PHC1, PLA2G4C, PLCB3, PLK4, PMAIP1, PODXL2, PPP2R3A, PSMD11, QPCT, RAB17, RAB3IL1, RANBP1, RNF19B, ROCK2,
RPL10, RPL13P5, S100A4, SERPINB9, SERPINE2, SGPL1, SGSM3, SH3BGR, SLC37A4, SLC7A1, SLC7A11, SLC9A1, SOWAHC, SPSB3, SPTLC2, TLE3, TNFAIP3, TSC22D3, TTC9, USP34, VCPIP1, VEGFA, ZNF24

Decreased expression (99):
SCD5 HMGB3P1 APH1A PNPLA6 RWDD3 CEACAM6 TAF5L BPHL SPIDR WWC2 TDRD1 MRNIP KIF13B EGLN3 H1-3 PARD6A ATG16L1 TPCN1 LOC390998 MED9 MINDY1 TMEM127 SLC35C1 LOXL1 HIRA
ALPK1 CASZ1 TARS2 MRPL2 HERC6 FAM50B CASP3 CSNK1E BCL11B MYO1D TMC7 RECQL4 MAST4 CHMP7 ZNF8 CTSK PIP5K1A FHIP2B CTC1 CTNNBIP1 NR1H3 IRAK4 PRICKLE3 LY6D TNKS2
TOP6BL ZNF767P CARMIL1 CAMTA2 BAX FLRT3 ZNF557 RHBDF2 STK16 SCAMP5 XYLT2 KIFC1 RHPN1-AS1 MT1E BTBD2 LOC730101 DVL1 IREB2 KRABD4 ZNF778 IKZF5 MAN2C1 ERCC5 DNAAF2 ALDH1B1
LINC00115 CCNE1 ZNF282 VPS33A TGFB3 ELMO3 LMNB1 VGF ERCC3 WDR76 PAFAH1B2 PGS1 MUL1 OSMR ASAP1-IT1 ARHGEF16 FBXO46 SPAG4 FXR2 ZNF14 ABCA3 LDAF1 CAMTA1 AP1S1
